# Lansoprazole-600 mg/kg in CMC-Rat-Liver-3d

Organism: Rattus norvegicus
Source: Enrichr library DrugMatrix
Set type: genes differentially expressed in rat or human cells and tissues after a compound
Resource: https://ntp.niehs.nih.gov/drugmatrix/

Up-regulated or higher (331):
Acaa1b, Acaa2, Acads, Acp3, Acsl3, Acta2, Adi1, Adtrp, Auh, Ahcy, Akap4, Akr7a3, Alkbh3, Amacr, Anp32a, Apoa1, Apoo, Arf5, Arl8b, Atf3, Atp5f1c, Atp5f1d, Atp5mc1, Atp5mc2, Atp5mf,
Atp5pb, Atp5po, Atp6v0b, Atp6v1f, Baat, Babam2, Bag3, Bckdhb, Bola1, Btf3, Btg2, C1h11orf58, C2, C5h1orf174, C5l1, Ca3, Calm2, Canx, Cavin3, Cbr4, Cd63, Cdc42, Cdc50a, Cdkn1a, Cdo1,
Cebpd, Cela1, Ces1c, CES5, Cfap20, Chchd3, Chka, Chpt1, Ciao2a, Cib2, Cidea, Cisd1, Cks1b, Cldn3, Clk4, Clpx, Cmbl, Commd6, Comt, Cope, Cops9, Cox14, Cox5a, Cox7b, Crb3,
Crem, Crot, Cstb, Cth, Ctsl, Cxcl1, Cycs, Cyp1a2, Cyp2a2, Cyp2c22, Cyp2c6, Cyp3a18, Cyp3a23-3a1, Dcxr, Decr1, Depp1, Dhdds, Dnaja2, Dnpep, Dohh, Dstn, Ebpl, Echdc2, Echs1, Eef1b2,
Ehhadh, Eif2s2, Emc3, Enc1, Ephx1, Ephx2, Exosc4, Fabp1, Fah, Fahd2a, Fkbp11, Fmo3, Fmo5, Fth1, G3bp2, Gadd45a, Gch1, Gchfr, Gck, Gdf15, Gdi2, Gk, Glyatl2, Gnpnat1, Grpel1,
Gsr, Gsta2, Gstm1, Gsta3, Gstp1, Gstt3, Gtf2h5, Hacl1, Hadhb, Herpud1, Higd2a, Hikeshi, Hmgcr, Hprt1, Hsd17b10, Hspe1, Icam1, Idi1, Ifrd1, Il1rap, Ivd, Ivns1abp, Junb, Klf6, Lage3, Lamtor2,
Ldhd, Ltap1, Lurap1l, Lyplal1, Masp2, Mcrip2, Med21, Mfsd2a, Mgmt, Mif, Mpc1, Mpst, Mrpl14, Mrpl16, Mrpl17, Mrpl28, Mrpl32, Mrpl53, Mrpl9, Mrps11, Mrps14, Mrps23, Mrps28, Mrps33, Mrps35,
Mrps7, Msrb1, Mtx2, Naxd, Naxe, Ndufa3, Ndufa5, Ndufb11, Ndufb8, Ndufs2, Ndufs6, Ndufs7, Nedd8, Nek7, Nifk, Ninj1, Nipsnap3a, Nme2, Nubp1, Nudt14, Nudt21, Nudt4, Nudt7, Orm1, Pabir1,
Papolb, Park7, Parp16, Pbld1, Pck1, Pdcd2, Pdcd6ip, Pfdn1, Pfdn5, Pgcka1, Pgrmc1, Plekhf1, Pnpla2, Pnrc1, Pold4, Pop5, Ppcs, Ppie, Ppp1ca, Ppp4r3a, Prdx1, Prdx2, Prelid1, Psenen, Psma1,
Psma4, Psma6, Psmb2, Psmb3, Psmb4, Psmb7, Psme1, Pxmp4, Rab11a, Rab5if, Rack1, Ran, Rbis, Rbks, Rbp1, Rcl1, Retreg1, Retsat, Rexo2, RGD1563521, RGD1564906, Rida, Rnf139, Rnh1, Rpl10,
Rpl32, Rpl35a, Rpp14, Rps10, Rps17, Rps20, Rps5, Rps6, Rpsa, S100a16, Sar1b, Sdf2l1, Sdhd, Sds, Sec11c, Sec22b, Selenof, Selenow, Serpina10, Serpina3n, Skic8, Slc25a20, Slc25a25, Slc38a2, Slc6a13,
Slco1a1, Smpdl3a, Sod1, Sod2, Ssr2, Ssr3, Stradb, Stx18, Sub1, Suclg1, SULT1C1, Sult1e1, Tbca, Tceal8, Tfam, Tfrc, Thnsl2, Timm10, Timm10b, Timm13, Timm23, Tm4sf4, Tmem11, Tmem14c, Tmem205,
Tmem208, Tmem223, Tmem256, Tmem53, Tmem97, Tmt1a, Tnfrsf12a, Tpd52l2, Trappc6a, Trir, Tsc22d3, Ttc1, Txn1, Txndc12, Uba3, Ube2b, Ube2g2, Ubl3, UGT1A6, Ugt2b15, Upb1, Uqcc2, Uqcrc2, Uqcrh, Use1,
Vmp1, Vps29, Yrdc, Zfp354a, Zfp36

Down-regulated or lower (269):
Proc Nlgn2 Zfhx4 Uox Map2k5 Ncln Gnmt Aldh3a2 Tspan31 Mtarc1 Cxxc5 Sumo3 Wbp1l Akr1c14 Slc37a4 Urah Copa Tubb4b Sdc2 Aadat Ilk Sparc Lrp1 Stmn1 Alb
St3gal6 Sdhb Pon1 As3mt Alas2 Acss2 Pmpca Mxd4 Spcs3 Ip6k1 Ang Uso1 Pah Popdc2 Plbd2 Mgst1 Ece1 Cpb2 Nsdhl Lipc Hnrnpk Msmo1 C13h1orf115 Gc Cyp51
F10 Glod5 Copz1 Acp2 Macroh2a1 Cp Slc25a30 Mgat4b Pnp Mpnd Tmed9 Prodh2 Apoa5 Gclc Ldhal1 Slc39a8 Slc34a2 Adss2 Hspa5 Diaph1 Zfp36l1 Lman1 Serping1 Mtarc2 Phb2
Sypl1 Abca8a Srd5a1 Atp5f1a Tpcn1 Pccb Insig2 Mat1a Ccdc47 Cd302 C3 Stard10 Spp2 Plg Tmem176a Creg1 Ugp2 Pklr Cxcl12 Nedd4 Mogs Slc22a18 Ftcd LOC685548 Acadm
Aox1 Cdv3l1 Fasn Adipor2 Stac3 Dab2ip Pigr G6pc1 Pmvk Acy1 Amfr Smpd1 Slc25a10 Akr1a1 Me1 Napa Dhrs3 Tst Psma2 Dusp3 Sc5d Hnrnpm G0s2 Ttn Dhtkd1
Fgb Cisd3 Serpind1 Dpp4 Gnb1 C4bpb Mbl1 Serpina3m Adora3 Ldha Ctdsp1 Clp1 Hsd17b6 Kank1 Zfand6 Acly RGD1309362 Copb2 Gamt Vegfa Xpo7 Dek Selenop Mrfap1 Khk
Gls2 Vkorc1 Tram1 Ppa1 Serpina11 Mst1 Azgp1 Gars1 Sptbn1 C1qa Gusb Rpl23 Sert1 Os9 Slco2b1 Cfi Stt3b Pon2 Serpina3c Cyp2c11 Fbxo9 Snw1 Tmpo Scp2 Pitpnb
Nrep Tars1 Gbe1 Pyroxd2 Prkd3 Ibsp Plcg1 Rpl10a Tpt1 Nomo1 Atp5mc3 Eif4g2 Atp6ap2 Acox2 Cyp4f6 Apcs Raly Nnt Rps15 Hp Rdh7 Xylb Notch2 Isca2 Sec63
Hadh Cdh1 Papss2 Haao Klkb1 RT1-Da Tcp1 HSD3B Hspa8 Alcam RGD1565889 Reln Enpp1 Lcat Fetub Aadac Cideb Son Hmga2 Chmp5 Hao2 Itih4 Serp1 Vtn Hrg
Plpp3 Oaf Dlc1 Marchf6 Stat2 Hmgn1 Rarres2 Adhfe1 Grhpr Avpr1a Abcb11 Sult1a1 Itih3 Apoc1 Gda Tsc22d1 Fads1 Fmo1 Acox1 LOC120101643 C9 Arap1 Glul Vdac3 Mvd
Dgat2 Furin LOC100125365 Sult2a1 Tmem150a Dmgdh Apoa2 Cyb5a Cbs Fbp1 Rnase4 Eif5b-ps1 Ssna1 Cpn1 F5 Osgin1 Gucy1b2 Prph Abcc6
